BLK.BMX.BTK LJP002 HS578T 24H:BRD-A35869383-001-01-9:10
Homo sapiens, KEA3, L1000FWD kinase drug targets library

Content: genes that change under drugs that target the kinase (L1000)

Genes (459):
STXBP2, ASS1, PROM1, KHDC4, DYRK2, KCNJ15, GGH, SLC44A4, STK39, ENPP2, QSOX1, MED16, SORBS1, SLIT2, SPRR1A, SDC2, NDRG2, REG1B, MOXD1, CD36, SPATS2L, TRIB2, ETV5, INPP4B, GSTA4,
RHOF, DCXR, PPP1R1A, SLC25A46, RUFY3, LTBP2, CLDN7, ACAA1, FGF13, TMC5, CALCA, S100A8, RFNG, MAFB, STT3A, PHLDA1, NDRG1, CYP3A5, GPX3, FPGS, HHEX, MAGEA3, SULF1, CCL18, FCGBP,
RRP12, ESR1, CLTB, SEPTIN11, TRIM29, SFTPB, TYMS, KRT6B, PTX3, DHCR7, S100A2, CUL5, ARHGAP6, NPTX2, IGLL3P, NPC2, NUP62, SERPINB13, PTGIS, FHL1, DBI, SLC39A6, OXA1L, CXCL10, FASTKD5,
RETREG1, GSTP1, KLK6, CXCL8, NLRP2, KCNJ16, LRIG1, KRT6A, SNAI2, CPE, PIEZO2, VSNL1, L1CAM, TSC22D1, PTGS1, TGFA, GAD1, RGS5, SPON2, TIMP4, FOLR1, PCLAF, ZFPM2, SSPN, FTH1,
MCAM, VCAN, RFX5, FGG, ITM2A, GULP1, CYP1B1, MARCO, REG1A, CAV2, COBLL1, HOXA10, S100A7, FOXO3, ZW10, SLC27A3, ITIH5, EHF, CUX2, PTPRC, ZPR1, SRPRA, FXYD3, STAT1, NVL,
TBC1D31, DDX10, CSRP2, TM9SF3, IL6ST, OSR2, DEFB1, SELENOP, CEACAM6, DNAJC12, PRR7, TLCD3A, PDK4, TFPI, TLE2, MKNK1, EI24, S100A12, BBX, UNC13B, KCNJ2, SPINK4, SFTPA2, S100P, HTRA1,
CTTN, RPIA, FOLH1, NIBAN1, KAZN, CORO1A, LYPLA1, PPP2R1B, LAMP3, ALOX5, KRT23, ELL2, ACSL1, RBM7, EMP3, CRABP2, PRSS8, SCD, DDB2, RGS2, IGKC, IDO1, NPY1R, ADGRG6, RAC2,
SUB1, AQP3, LEFTY2, ADH5, ISG15, DDX3Y, MT1H, RGS1, CXCL5, ID1, SCN3A, NELL2, AQP4, PBX3, ASCL1, LMO2, CP, NDNF, HSPA1A, PCYOX1L, CAPN3, GRWD1, ARHGAP29, GNAL, ST6GALNAC2,
PALLD, ABLIM1, ANXA4, COL4A5, PDE9A, DKK1, AHNAK2, PPM1H, CHI3L1, LBR, HNRNPDL, DSC3, PRKCH, ZHX2, SPARCL1, SLC6A8, BLNK, HSPB8, MAOB, MACO1, SLC38A1, NTS, RPL37A, MEIS3P1, ARG2,
EEF1A2, BCHE, KRT14, PHLDA2, ZNF185, PGK1, CYBA, MMP7, NNMT, GPNMB, TFRC, GUSBP11, VNN1, GAS1, CTSS, FOSB, PLS3, WNT5A, SPINK2, IGLV2-23, BAG3, TCL1A, JAG1, GDPD3, SH2D1A,
TESC, APLP2, TRIB3, DPEP1, OLFM4, ATP2A3, MAPKAPK3, RPA3, CADM1, FERMT2, CLU, IGL, PDLIM3, KRT7, MET, TENM1, MMP9, ABCG2, UCHL1, GDF15, FGL2, EIF5, BICD2, ADAMTS5, CD53,
DYNLT3, EPAS1, GP2, HEBP1, DKK3, UBE3B, LSS, MSL1, SLC24A3, SLC16A3, CCNE2, ATP6V1B2, RGS10, PPFIA1, ADAM28, GLS, HSD17B11, TMPRSS2, DCT, TYR, HES1, DNMT3A, MT1E, PF4, NOTCH2NLA,
CTSB, USP6NL, SLC2A3, CANX, AUTS2, SPRR1B, AKAP12, ETS1, HPGD, PMM2, SEZ6L2, FZD7, CHEK1, TIMM8B, ELANE, MAPKAP1, METRN, FADD, PWP1, PITPNC1, CAV1, DACT1, CDC42, MT1F, LGALS3BP,
VPS35, TUBB2A, GABRP, PSMD3, PDE4B, ELP1, DEGS1, PBX1, G3BP1, EIF1AY, HS3ST1, NUPR1, CDC14B, RAI2, MT1X, DSP, MAP7, HMOX1, PIK3C2B, GREM1, RTN2, MME, GATM, SEMA3C, NFIB,
TGM2, CA12, SH3BP5, KLF9, FOS, RAD51C, KCTD12, GPI, LMO3, CDKN1A, KLF4, SAP30, SFTPD, CLIC4, ENC1, CDK1, HBD, SLC6A14, ZBTB18, ITFG1, WASF1, PPIC, EBAG9, CAMP, REXO2,
TOB2, ARCN1, ALDOB, CTBP2, CD163, MAN1C1, S100A10, KPNA2, HLA-DQA1, UBE3C, PLK2, CCL2, OAT, GRB10, TNC, DCLK1, TXNIP, SERPINB2, FADS2, MCM5, PCDH9, SPINT1, SFTPC, MAF, TTC3,
LMCD1, DUOX2, SNRPB, TCTN1, SFRP1, TKT, SCG2, TGFBR2, ACAT1, C1S, ABAT, CHP1, ENO3, CPS1, BASP1, CHRDL1, ZIC1, DLAT, RAB38, LTA4H, SUMO3, TFPI2, KRR1, FABP7, CLCA2,
PDLIM1, PPBP, PCBP2, FEZ1, DNAJC6, SLC30A1, ITPR1, KLK11, NID2, EIF1, PDXK, RGS3, STC1, ANK3, MAGED1, CHAC1, NPRL2, ACTG2, CBR3, NEFH, MED24, F3, SNX13, ITGA7, S100A9,
YTHDF1, SPOCK1, TFF1, FDX1, SLC3A1, TPP1, RBP1, WARS1, CIT
